# CPC006 A375 24H-niclosamide-10.0

Organism: Homo sapiens
Source: Enrichr library LINCS L1000 Chem Pert
Set type: genes differentially expressed after treatment with a drug or compound
Resource: https://clue.io/

Up-regulated or higher (208):
TAOK1 NR0B2 ENTREP3 SASH3 ATG5 UNC93B1 MAP7D1 JUN TAX1BP1 DDX18 DYNLT3 GREM2 HAUS5 DPM2 GNB5 DHRS12 COPS7A TMEM156 CDC45 KLHL26 FOXRED2 OTULINL TAF1A ARSD FOXC2
BATF DDX31 TANC2 CBLL1 LAP3 TBC1D13 DECR2 NR0B1 APC PAX4 HIGD2A BAP1 YME1L1 DTL ADCYAP1 AASS TCF12 PROM1 SMC1A PRKAG2 AURKB CDKN3 COL1A1 ATP11A EDEM3
HEMK1 LOC220594 DAP DAPK1 CEP57 CDC5L PRCP ADH5 AK2 CTBP2 PCNA SYK ANP32A CCDC30 CASQ1 RANBP9 SGF29 HACL2 CCL25 CHRDL1 REEP4 FBXO11 RAD50 CALM3 ARID5B
TGFB2 AKR1C2 HLA-DRB4 CHMP4A GRIK1 VAV3 COIL ERO1A CEP170 ZNF329 FBXL6 HADH SLC27A3 TBC1D1 LONP2 NTRK2 MYCBP2 MAGOHB KIAA0894 ALDH3A1 EP400 IRS4 C5 MARS1 GABRA3
AP1S1 HMGA2 PNP TRAPPC3 FSCN1 APOE NPEPL1 CORT TRAM2 CDH3 ASRGL1 CACYBP CAV2 AFF1 EMC7 ARHGAP28 AKR1B1 CCDC91 GZMA PHKB ASAP2 DHX9 SULT1E1 KCNK5 CASP6
CCND2 ADRA2A MAGI1 EZH1 IL18RAP C1orf54 FAM53C P4HA2 PLK1 PLCE1 FCGR2A ERG B4GALT7 NAXD PPP1R14B HINT1 PIH1D1 CA12 LSM14A DNAJC9 HIGD1B CHEK1 DSG2 NOTCH1 GNG5
SNU13 JPT2 ABR DLGAP4 DCAF10 GABRB3 CEP76 WASHC3 FAM13B ADCY2 PTK2B UBE2C DR1 NOSIP IGHM MNAT1 ADAM11 EDA BTF3P11 ALDH7A1 KRT5 MPIG6B ZNF512B CPD HSD17B11
C2CD5 EI24 HAVCR1 EPOR CCDC59 APOOL DNMT3L INVS CAP1 PPFIBP1 PRY CASP4 MPC2 STK10 C11orf71 PRPF18 MVB12B AQP1 HECW1 DTNA MTCL1 BIRC5 GTF3C1 ITGB1BP1 NABP1
NSUN6 CBFA2T2 ATP1B1 PPFIBP2 CEP72 ARHGAP35 KLHL22 ODR4

Down-regulated or lower (200):
DUSP3, ACOT7, ZNF862, DEGS1, RPN1, ACTR5, RAB11FIP2, EXOC2, C22orf31, COL11A1, NUMA1, CADM4, GHR, LYRM1, ATP5MG, FAM53B, PRDM2, CAMK2B, CDC42BPA, PAFAH1B3, RUVBL1, DKC1, SACK1E, CASK, PTPRC,
HIF3A, ELMO1, CRYBB1, ABCD1, CFAP410, DLK2, ALAD, CAPRIN1, DCAF8, EPHA4, CRB1, HSPA1A, ADGRB3, KIF14, AMH, ATXN7L1, IL6, HES1, CTSE, CES3, TGFBR2, ZC2HC1C, DNAJC1, LAMA3, FOLH1,
CNN3, DAXX, WASF3, ABCC3, BCLAF1, LMF2, CDC14B, ESRRA, CACNA1S, DOT1L, CD69, TRAM2, CYLD, GRAMD1C, DHRS9, GPLD1, PPIG, GML, ADCY2, DSCC1, HLA-DRA, CCNC, FLAD1, POP4, DFFB,
CLIC3, DLG4, WDR83OS, SATB1, TIMM17B, TEDC2, COL16A1, APAF1, COL10A1, GCAT, ENPP1, CNTNAP1, CALML5, BMAL1, BLOC1S1, EID1, CAPNS1, EGFR, PPP1R7, EML3, MAPKAPK5, PLXNC1, CHN2, SHC1, STAT5B,
CYTL1, GPX7, ARMCX5, SNHG20, ATP8B4, GFI1B, GTF2A1, NTRK2, POU4F3, KIAA0753, ANK1, DCAKD, AMD1, CENPC, FLJ11292, ERAL1, AP4S1, CNTLN, TMEM230, ATP5PB, ACTB, CDC25A, HCN2, GTPBP4, GARNL3,
AASDHPPT, FGFR3, CSNK1G2, STAMBP, DNPH1, CALR, ACOT13, CNOT4, ADGRE3, GUCY1A2, COL5A1, FUBP1, ATRX, EGFL6, ST6GALNAC2, CRYAB, COPE, EHF, GK, GRN, ADO, APPBP2, DIO1, GPATCH3, DSN1,
GNRHR, CDC14A, HOOK1, BBS4, RNMT, ARID1A, AGBL5, ARL1, ASF1A, ANKRD55, CYP1A1, KIFBP, TMCO1, ALX4, BMP1, IKBKE, CABP1, ADCY1, PPP1R13B, CHL1, ATP5MJ, COL4A6, MRM2, ARHGAP25, CD247,
CCT3, CCL22, GABBR1, CDC16, DLGAP5, ATP2C1, ARNT, OXCT1, CLTCL1, BCAT1, GABRG2, H2BC9, PCM1, EBP, HAUS7, PLA2G15, HFE, DAG1, AAK1, FERMT2, HIF1AN, IDH2, BCL3, DENND4B, ELP5
